Organism: Homo sapiens
Source: CM4AI KOLF21J CRISPRi Gene Perturbation Atlas, Harmonizome

Up-regulated genes (203):
TSC2 ELAVL4 DNAAF6 SPMAP1 CALHM3 SLC35A1 PF4V1 SEMA3G SPACDR PRR18 DDTL STEAP1B FZD1 NAXD P2RY2 GNG8 TUBA3D JHY OOSP4A SELENBP1 MAPK11 MFNG ABCC9 PRDM13 SFTPB
EYA4 PXDC1 THBD LY96 SLC16A11 WNT3A EGLN3 NEK2 SH3GL1 OVOL1 TIGD6 AQP3 TAF7L CASP7 CTSL LEP SSUH2 PLK5 CMPK2 TMEM82 LINGO3 PRSS22 ANXA9 KY IMPG2
SHBG CXCR2 SLC26A11 UNC13D KANTR TCF21 SFPQ C17orf114 OR52D1 HSPA12A EIF3L AZGP1 CIB4 TACC3 PDE7B CFB GDF7 GALNT1 LHX2 SLC47A2 TG ALDOB PARP10 OR10G4 CCL25
RTL5 CAMK2A C21orf91 LCP2 KIF12 SLC2A8 RSPH4A LRRC74A HS3ST6 LBHD1 ZNF541 HPCAL4 PAGE2 ANXA1 APOA5 FHIT BDKRB1 SSTR5 TBX15 SPOCK2 CATSPERH ZNF345 NBPF8 RGPD5 POLR2J2
TMEM190 KCNH3 PDCD1LG2 ERVW-1 DNAJC5B TBX10 TPSG1 GTF2A1L SMG5 DUSP9 SCG2 ANXA10 CAPZA1 HES3 BCHE GSTA1 LOC112694756 AKR1C8 OTOF ALDH8A1 LNPK C16orf54 H4C15 ATOH1 HTR3E
OTOP3 TMOD4 CC2D2A S100A2 NFILZ ARMCX5-GPRASP2 KHDC1L CLEC19A KLF1 LPO WDR88 NFIX SLC51B FXYD1 GUCY1A1 TRHR CHRNB4 SERF1B FBXO17 CDS1 TLR8 BAG4 TMEM132E DNAH1 HLA-G
SLC16A5 OR56A1 CPED1 CAPN14 TPPP GLT6D1 STIL ACP3 ESYT2 QNG1 CD28 TRPM1 PTTG2 KCNA1 ATXN2L BTG4 AIFM3 GP5 HK3 BRF2 RPL35 AKR1C2 PPM1D H4C4 TNFAIP3
KPTN SEPTIN5 SPRR2F SBSN ABI3 CTXN2 CRX PGAP2 CARD9 ANKFN1 TNS2 ACP4 CIDEA KLHL41 RHCG HILPDA CACNA1F OR6J1 SHISA2 CYBB RHOXF2 ST3GAL1 EIF2B5 CACNG1 FOXD1
ZNF491 OR11G2 MC1R

Silenced gene: SRGAP2
